Organism: Homo sapiens
Source: Harmonizome dataset LINCS L1000 CMAP CRISPR Knockout Consensus Signatures
Set type: gene perturbation
Association: gene-gene associations by differential expression of gene A following perturbation of gene B
Measurement: gene expression by L1000 assay

Increased expression (250):
PCNA, MMP9, CSTA, PEG3, ADI1, CA2, RELB, LYZ, CST3, CHP1, SNRPB, XIC, S100A9, CDCA4, GINS1, ANPEP, PYGB, AKR1B10, HSD11B1, TGFBI, ADORA2B, TMEM14B, CSRP3, FERMT1, CCL20,
ADAMDEC1, MT1X, TYROBP, HOPX, CHKB, ALDH2, MT1M, DHRS3, CNTN1, MPO, TARP, CCL19, TMEM230, PTGER3, SLC24A3, CCNB1IP1, HPGD, SOD2, PRKAR2B, SLC16A1, PRDX4, FXYD3, CCL5, LTB, EPHX1,
SRC, SLC23A2, NPM3, GPNMB, IDH3B, DSE, TAGLN2, H1-0, KCNN4, RPIA, RAPSN, CLCA1, PRMT1, AVPI1, GUCY2C, C1QA, NQO1, MT1G, ITGB2, GNLY, STEAP1, CD14, RGCC, RANBP1, MOXD1,
ITK, ACTL6A, TXNL4B, APMAP, GOLT1B, PLEK2, SNCAIP, RAB32, SMOX, EMP3, CXCL10, MMP1, TNFRSF9, COMT, CTSB, NXT1, CYTL1, FCGBP, ALDH3A1, CITED2, CNN3, GRB7, MT1HL1, SLC39A14, CD3D,
G3BP1, POLE3, CXCL13, LITAF, NDRG2, CEBPA, MKKS, PRNP, CD59, NUDT11, CAV1, RPS5, MAPK13, SERPINF1, SERPINB7, NOP56, RGS10, TMX4, RPL10, CCNB1, LZTS3, MYBL1, MT1F, LGALS3BP, BIRC5,
VPS72, WTAP, HOXB2, IDO1, PASK, PTGS2, BCL2A1, TMBIM1, GYPC, GPRASP1, GABRP, ROBO1, NIP7, MXRA7, DTYMK, MT1E, ZNF337, UBE2NL, KRT81, TUBB2A, AHCYL2, TPM4, FOXO1, HSD11B2, PSRC1,
HLA-F-AS1, PITPNC1, TRAF1, CREB3L1, IL2RB, UBE2S, P4HB, MBOAT7, PTPN7, RRAS, DLEU1, DEK, KMO, FMO5, PRKCA, INSM1, DSCC1, MMP12, PNO1, PLGRKT, MT1H, FKBP1A, TIMM9, TCEAL2, IGFBP2,
TGFB2, CYP1A1, PSMD3, CTSC, CALR, HLA-B, CHD1L, SIVA1, CRABP2, TLCD3A, WWOX, ETHE1, PKP1, EHF, AP2S1, SETMAR, CD2, SNX5, CYB561, MTHFD1, CXCL9, TMEM45A, RNASE1, POGLUT1, PRF1,
RNF125, RORA, CD40, KLRB1, TFRC, FCER1G, SERPINE2, GZMB, SIAH2, IARS2, IRF6, SRSF6, SPIB, MRPL39, UFM1, POLR2C, CRLF1, HPGDS, RAMP1, EMC3, SIRPA, LSR, PSAP, MRPS12, UAP1,
S100A14, OGFOD3, IFT52, RNF130, STAT4, PGC, BCL11A, PIN1, PLOD2, NLRP2, SKIC8, CSF2, ENTPD6, GZMK, TSC22D1, DRC9, HHIPL2, FBL, ABCC4, GCLC, SLC1A5, ITPA, MAVS, CCR7, DSP

Decreased expression (249):
CXCL14, COL11A1, LIMCH1, CASP10, GNAS, PLAAT3, DACH1, BHLHE41, MEF2C, LRRC17, THBS2, KCNJ16, PLK2, SPINK1, MAGEA3, NFKBIE, SLC1A1, ASPN, PLXNC1, GUCY1A1, NNMT, PODXL, BICC1, ADAM10, CHST15,
OSBPL10, FRZB, CRYAB, INSR, TBC1D9, TNNC1, ABAT, TPD52, SCGB1D2, DCLK1, CCN2, RGS5, LRP2, PAK1, ENPEP, TLR4, ZBTB18, CLIC5, FOLR1, COL10A1, QPRT, RBM47, JCHAIN, NEAT1, NTRK2,
PTP4A3, TPPP3, BBOX1, APOLD1, SLC16A6, EEF1A2, HSPB8, HSPA1A, KLHL41, ACTC1, UCP2, CCP110, GATM, PNOC, MAGEA12, CSRP2, SCN3A, HMGCS1, PDZK1, ITGBL1, RTN1, COL4A3, NID1, TACSTD2, RNF128,
VCAN, COL14A1, TAGLN, KCNJ15, EDNRA, CFI, ADGRF5, PNMA2, GRIA2, ACTA1, SCUBE2, AMDHD2, STC2, FMO1, TNNI1, PPP1R3C, CAPN3, RCBTB2, NRCAM, STC1, NID2, PBX3, SCGB2A2, AGTR1, TSC22D2,
RGS4, PLAAT4, RET, FHL1, RRAGD, PLIN2, CASP2, BBX, NUAK1, CD93, MSRB2, HIP1, ADD3, GOLIM4, GUSB, IGF1R, DOCK9, ELK3, BIN1, NOAZFP, CSGALNACT1, MTCL1, ALDH8A1, TM4SF1, DACT1,
ANK2, ERG, PITX3, GALNT6, TBX2, INPP4B, ADAMTS1, WWC1, MAP7, MXRA5, SV2C, TAC1, FABP7, TMEM176B, L1CAM, SIRT3, AFF1, FUT8, HSPA6, SERPINB8, ZFPM2, STX3, HK2, KLF2, CLEC2B,
C4BPB, ZMIZ1, ASPA, SNX10, DDAH1, VNN1, DUSP5, EIF4G3, ANK3, DNTT, SLC2A5, ZEB1, HPN, POU2AF1, LAMP5, CST1, COL3A1, TRIO, FBP1, SYNE3, MCTP1, PEG10, USP47, OLFML2B, ADCY9,
PELI1, AGT, TNNI2, MARCHF6, GNG11, TTC39A, RAPGEF2, BMP7, MZB1, MAGEA1, RUNX1T1, HOXC6, ZNF91, EHD3, SPATS2L, MET, TCF4, RHOBTB3, F2RL1, SLC17A3, ALCAM, CX3CR1, MYL2, LRRC15, IVD,
PALLD, HGF, PLSCR4, NAV3, KDM5D, IRF7, ALDOB, H2AC8, CDKN1B, DCN, F12, REEP1, ZBTB20, C2CD5, MYOT, BMI1, LAMC1, GPM6A, BST2, PPP2R2B, CRP, PRR7, HEY1, TPP1, PTPRD,
NUSAP1, LUM, PDLIM3, IGF2BP3, JMJD1C, OLR1, ALB, CDH1, PARP8, MGAM, SDHA, ZIC1, ATP5IF1, RCAN1, NCOA2, SYT1, ENO3, WSB1, ELMO1, GPC3, E2F2, ZEB2, RRAS2, EGR1

Gene list: SERPINC1
serpin peptidase inhibitor, clade C (antithrombin), member 1. The protein encoded by this gene is a plasma protease inhibitor and a member of the serpin superfamily. This protein inhibits thrombin as well as other activated serine proteases of the coagulation system, and it regulates the blood coagulation cascade. The protein includes two functional domains: the heparin binding-domain at the N-terminus of the mature protein, and the reactive site domain at the C-terminus. The inhibitory activity is enhanced by the presence of heparin. More than 120 mutations have been identified for this gene, many of which are known to cause antithrombin-III deficiency. [provided by RefSeq, Jul 2009] (NCBI Entrez Gene Database, 462)
Link: https://ncbi.nlm.nih.gov/gene/462
